# VU-0400071-3

Organism: Homo sapiens
Source: Enrichr library LINCS L1000 Chem Pert Consensus Sigs
Set type: genes differentially expressed after treatment with a drug or compound
Resource: https://maayanlab.cloud/sigcom-lincs/#/Download

Up-regulated or higher (246):
EIF1AY, CIAO3, GPER1, PARD3, POLR1D, ADAMTS5, SPINK1, INTS8, PCOLCE2, EAPP, LGR4, SCD, CD59, IFITM2, UGT2B17, ENC1, GPI, ATP6V1B1, LYPLA1, PENK, CORO1A, CCNB1IP1, MAMLD1, MRPL57, SOX11,
PITX2, BPHL, CETN2, ZFYVE21, CCNB1, PAX5, SPON1, ATP8B4, ABCC3, COL11A1, YBX3, SNRPE, UQCR10, PHYH, ATP5F1C, POU2AF1, SMAD2, ZHX2, PRKCA, NT5DC2, POLR2L, TRAPPC3, TAGLN2, PAK1, TUBB2A,
SGPP1, UCHL1, DSP, CRYAB, ACAA2, FCGBP, C1S, TBCB, TUBA1A, RHCG, ALDH3B1, KRT14, FAM13A, CD79A, GLRX5, DIP2C, CD81, RUNDC3B, ACTB, EFHD1, USP13, TMEM176A, DDX3Y, BBOX1, KLK11,
SCNN1A, PI3, SMYD2, BCL3, NUP85, RNH1, AGO3, KIF1A, RAB33A, MAL, BACH2, APOD, TAX1BP3, SCN3A, OXR1, SLC2A5, HSBP1, CDH2, IGLL1, NFYB, LYRM4, YEATS2, RELB, PAEP, ODC1,
COL6A1, PSMD2, TSPAN4, RAP2C, KLHDC8A, KLHL24, RPL36AL, YWHAH, SPTSSA, MRPS7, KCTD12, HSD11B2, SELENOT, CNN1, CEBPD, CLNS1A, TCEAL2, PRMT1, AUTS2, AP2M1, SNRPD3, KLF10, INHBB, WNK1, CAPNS1,
SDHAF3, ENPP2, BTG1, PKM, ZC2HC1A, SYNDIG1, PARP2, LGALS3, HNMT, NINJ2, REEP5, NUSAP1, CXCL5, PNMA1, S100A2, POLG2, IGFBP6, AK2, FXYD6, SDHAF1, KAT8, TM2D3, ACTA2, ZBED2, IL13RA2,
APEX1, LGALS3BP, ALG8, LAMB3, QRSL1, KRT6B, CLTC, MRPL23, VEZF1, ABCC5, STAB1, KANK2, SELENOP, PARL, ZG16, E2F2, ZNF185, SATB2, MRPS16, ACOX2, MPHOSPH8, CCNE2, POLR2J, CRK, ALDH5A1,
LIN37, RBFOX1, AHNAK, BASP1, COX6B1, CD27, MICAL3, RPA3, TMEM176B, PUF60, NUAK1, TSPAN5, S100A10, TENM4, STC1, CRLF1, ID3, PTGDS, AREG, RNF139, TNFRSF17, PEG10, TNIP1, RARRES1, ZMIZ1,
PNMA8A, UBL3, POMP, SLC37A4, POLR2I, ZIC1, GSE1, CLIC4, UCP2, RPP38, SNAP25, DHTKD1, GPX3, UFM1, GRAMD4, KRAS, HIGD2A, XPO7, PLEKHF2, NPC2, AAMDC, ESD, HILPDA, KRT19, E2F5,
LPP, KRT81, PLAT, S100A14, IGFBP5, ZNF586, SQLE, NARS2, POLR2H, NREP, HDDC2, YWHAZ, PTER, KRT6A, CRYL1, CLCA1, TGFBR2, RPRD1A, HCK, ELP5, MARCKS

Down-regulated or lower (242):
SLC30A1 DLK1 FZD10 PEG3 LRRC17 CALM3 FST DNAJA3 RND3 EGR3 MOXD1 PLCB1 CD55 SCGB2A2 RBP4 PIGK SMARCA2 PIR TLE4 SRGN TMEM123 BMP6 GULP1 ACSM3 CLEC2B
DNAJB1 ARG2 NANOG NFATC3 LYPD1 ITGA6 HTR2B CSF2RB GCC2 TBC1D4 LAMA4 FASN MN1 CASP10 BST2 RGS1 HMGA1 HMG20B CHAC1 TSPAN1 SFRP1 DEFA4 KCTD5 KDELR3 SNAP23
LY6E PLSCR4 CYTIP PRKACB CALR EPB41L1 TCN1 QSOX1 HLA-G CPB1 PLK2 TGFB1 LTF HHEX ADGRL4 ATF3 LRIG1 GREM1 MMP7 PRKAR2B KRT2 GAL ADGRG6 GDF15 HERC5
HERPUD1 SORD IFI44 ELOVL5 RGS5 LCN2 BMX CAMP DAXX CCNF KAZN COLEC12 TAP1 TRPM4 TGFBR3 MAFF LAP3 MFAP3L LPAR1 FCGR3B DDIT3 ALOX15B CITED2 DAB2 TMEM45A
MANSC1 CEACAM6 TACSTD2 CXCL8 IDO1 S100P GNG11 RUNX3 F2R RASIP1 MSX1 NMT2 SOAT1 DHCR24 DKK3 RPS6KA2 STX3 CDH5 WLS TWIST1 HLA-C RRBP1 ECM1 HSPA6 GIMAP4
IL32 RSAD2 CPA3 ATP9A TCEAL9 CCDC86 IL1RN CFB MS4A3 IFRD1 S100A12 ELANE COL4A5 ENPP1 UGCG SCD5 ADM PLOD1 SAMSN1 ITGA4 NNMT IL7R RGS2 NKX3-1 SCGB1D2
FKBP1B GNG12 ACSL1 RTN2 DKK1 AZGP1 GATA3 GRK5 TSPAN13 SASH1 HEATR1 IRF6 DDX21 IL17RB PRG2 SIM2 ARNT2 TIPARP ERG SLCO4A1 MTUS1 PTPRN2 LAMP5 TBC1D8 TNFSF10
OAS2 F2RL1 PLEK FBXO11 PDE4B PRKD2 ABCG1 GALNT12 DDX10 MX2 CCL8 HLA-F BGN AHSG RNASET2 DYNLT1 MX1 HSPA1A PDZD8 CD69 VNN1 STC2 ADAM9 CLC CSGALNACT1
TFF3 OPHN1 FADS2 ORM1 PLAC8 FOXF2 TFPI ELP1 CRISP3 NCAPD3 ALB EIF5A MECOM HSD17B2 LYZ HMOX1 CCL4 PLIN2 KRT18 DDX60 TNFSF4 C5AR1 CXCL14 TES IL20RA
GMPR PSAT1 TBX3 IGF2BP3 SGK1 SYNJ2 PECR TMSB15A NQO1 SLC7A11 DAPK1 ALDH1A1 HBB IKZF1 FAR2 ST3GAL5 DDIT4
